BRD-A12083771_(3-isopropoxyphenyl){1-[(5-methyl-1-propyl-1H-pyrazol-4-yl)methyl]piperidin-3-yl}methanone_A549_6.0_h_10.0_um
Homo sapiens, Harmonizome dataset LINCS L1000 CMAP Signatures of Differentially Expressed Genes for Small Molecules

Set type: small molecule perturbation
Association: gene-small molecule associations by differential expression of gene following small molecule perturbation
Measurement: gene expression by L1000 assay

Increased expression (45):
ADRB2, 1060P11.3, MMP7, INSIG1, PLAC8, CXCL9, UAP1, SQLE, COMP, SC5D, CYP51A1, TPD52L2, PPP1R3C, AMIGO2, CXCL11, MCTP1, ALDH7A1, SRC, LIMCH1, FST, DKK1, GBP1, DNAJC12, HDAC9, SULF1,
HLA-DQA1, HMGCS1, ATG3, CFB, THBS1, TNNT1, LDLR, KRT7, PLAT, FOS, ADGRG6, SAMSN1, DUSP6, ZBED2, MICAL2, CXCL10, FDPS, PSPH, FCGR1BP, SOX9

Decreased expression (26):
- ADH1B (alcohol dehydrogenase 1B (class I), beta polypeptide)
- AKR1B10 (aldo-keto reductase family 1 member B10)
- AKR1C3 (aldo-keto reductase family 1 member C3)
- APOD (apolipoprotein D)
- C2CD2 (C2 calcium dependent domain containing 2)
- CH25H (cholesterol 25-hydroxylase)
- COL6A1 (collagen type VI alpha 1 chain)
- COL6A2 (collagen type VI alpha 2 chain)
- CTTN (cortactin)
- DMAC2L (distal membrane arm assembly component 2 like)
- E2F2 (E2F transcription factor 2)
- ENPP2 (ectonucleotide pyrophosphatase/phosphodiesterase 2)
- FABP4 (fatty acid binding protein 4)
- HLA-DPA1 (major histocompatibility complex, class II, DP alpha 1)
- ID1 (inhibitor of DNA binding 1)
- ID2 (inhibitor of DNA binding 2)
- ID3 (inhibitor of DNA binding 3)
- IPO13 (importin 13)
- MMP3 (matrix metallopeptidase 3)
- MSX1 (msh homeobox 1)
- PLIN2 (perilipin 2)
- PPFIA1 (PPFI scaffold protein A1)
- SELENOP (selenoprotein P)
- SPARC (secreted protein acidic and cysteine rich)
- TCTA (T cell leukemia translocation altered)
- TUBB2A (tubulin beta 2A class IIa)
